Organism: Homo sapiens
Source: Enrichr library RNAseq Automatic GEO Signatures Human
Set type: genes differentially expressed between conditions of a GEO RNA-seq study

Up-regulated or higher (250):
TMC5, APP, S100A6, MARCKS, EMP1, CASZ1, UACA, PIK3AP1, DENND3, AC098614.2, PPP3CA, PAQR9, LGALSL, NAA25, DYNC1I2, MAPK8IP3, SMAD3, CPM, RP11-73M18.2, PARP4, FCMR, MYH9, KDM5B, DEAF1, RNF145,
MT-ND5, CYFIP2, ARID3B, UFSP2, SLC37A3, UBR3, ZNF75A, MARCHF4, CWC25, MAP2K3, EGFR, NSDHL, DPH3, CDH4, HIF1AN, SREBF2, YPEL5, CCDC32, JUNB, GJD3, PPP1R26, DAB2, RBM19, NATD1, CPNE1,
ITPRIPL2, SNX4, SAT1, PREP, FOXL2, ZC3HAV1L, PRP4K, EID2, ZNF768, PACS1, ACVR2B, RUSC2, ANKRA2, MYO9B, KLHL5, UAP1L1, GATA6, APH1B, BCL2L1, SHPRH, SEC24A, TAF2, ACHE, RPS28P7, CCN1,
FAM193B, TIMP3, EGR1, ZNF74, MICU3, KLHL9, TBC1D10A, DPF3, XPC, COL7A1, ITGAV, CHCHD6, IL7R, TCP11L1, ATF3, IRAK2, TSPAN5, BCAR1, PYGB, BLOC1S4, EPM2AIP1, MFGE8, EXOC1, EIF3C, PRDM1,
TMEM265, ARL14, H1-2, INTS2, SLC16A2, CENPBD1P, ZGPAT, PTPRF, TM4SF1, OCLN, ADSS2, ABI1, YIPF5, GPR180, C1orf216, HIVEP1, DSC2, TAP1, NRG1, NOP9, UBE2Q2, AMHR2, DOCK10, MB21D2, FZD3,
MAP1B, UBQLN2, HMGCR, HTATIP2, IKZF4, KLF6, GJA3, MSANTD3-TMEFF1, UBXN6, ACTA2, TRIB1, PTPN21, ATG16L1, LIPG, RP11-157G21.2, ASB3, STC1, TNKS2, FBXL5, CLCN6, INSIG1, CDKN1A, LACTB, PHKA1, LRRC8A,
SMNDC1, MAP3K2, RNF103, MKLN1, GALK2, DICER1, DUSP1, ZSWIM8, SACK1G, SOCS5, INPP4B, RUFY2, TBC1D23, TULP3, MT-ND6, SQLE, RIOK3, FBXW8, EPOP, SEC31A, FBXL2, EDA2R, MRTFB, SEMA4B, ESAM,
NCOA6, DOCK3, GSPT2, NUMBL, PDE1C, RALGAPB, OXTR, APC, SARNP, CTTNBP2NL, DSEL, WBP2, OPN3, LRIG2, SAMD9, ADAM17, MFAP1, SLC12A4, FRYL, POLG, HLA-C, CASP4, LYSET, ABLIM3, DAPK3,
SGMS1, BSDC1, PAM, AKT1S1, RNF122, COL4A2, MACF1, COL5A2, KANK1, HYCC2, TRIO, ACVR1B, PTRHD1, WNT7A, CRADD, TBC1D25, ARC, TSHZ3, RETREG2, SNORC, TNFRSF12A, JUN, SLC44A1, AMBRA1, CMTR2,
KBTBD6, EID2B, TUT7, EMP3, TNFRSF10D, MICALL1, TDG, DDX60L, PID1, STRIP1, WASHC2C, SVIL, LEPR, BCL3, CDH2, ARL4A, KMT2E, KBTBD7, TM4SF18, APPBP2, FBXO46, GPR176, FA2H, KIAA1217, PLXNB2

Down-regulated or lower (250):
ABCB9, ABCD3, ABHD16A, ABLIM1, AC005336.4, ADAMTS9, ADAT1, ADD2, AGFG1, AGO1, AIF1L, AMZ2, ANAPC16, ANKRD9, ANKS6, ANO5, ANXA11, ANXA13, AOC2, API5, APPL2, ARRDC4, ASRGL1, ATG4C, ATP2B4,
BCL7B, BIRC5, C6orf62, CASP2, CASP3, CBR3, CCDC15, CCNJL, CD164, CDC50A, CDCA5, CDCA7L, CEMIP, CENPS, CES1, CFAP221, CFAP68, CHCHD5, CHD1L, CHEK1, CHIC1, CHMP4A, CHMP4C, CKB, CMC2,
CMTM8, CNOT6, CPN1, CTDSP2, CTDSPL2, CYP26B1, CYP4V2, DCAF17, DDHD2, DDX21, DHRS11, DHRS2, DHX33, DNAJA4, DUS4L, DUSP16, DUSP4, DUT, E2F1, E2F2, E2F8, ECH1, ECI1, EGLN1, EIF4EBP2,
ELK1, ELMOD2, EMC3-AS1, EML6, EPN2, ERFE, ERLN, EXTL3, FAHD2B, FAM81A, FBLN1, FBXL17, FKBP5, FLT4, FN1, FOXRED1, GPD2, GPT2, GRB14, GTF2IRD1, HADH, HAUS5, HDAC1, HDAC4, HDDC2,
HFE, HGH1, HIRIP3, HMBS, HOXA10, HPS5, IDNK, IFIT1, IFRD1, IFRD2, IL6R, IMPA2, INA, IPO11, IPO8, ITPR1, KATNAL2, KCNE4, KHK, KLHDC10, LENG9, LNPEP, LPGAT1, LRRC20, LRRC37A16P,
LRRC37A9P, LYRM1, MCM6, MFAP3L, MFSD1, MNS1, MOCOS, MPRIP, MRPL58, MTMR7, MYBL2, MYCBP, MYH10, MYH3, MYO19, NAMPT, NCEH1, NDUFC2, NECAB2, NEO1, NLRC3, NMNAT2, NNMT, NOSTRIN, NRG4,
NRP2, NTN5, NUP88, OARD1, OSBPL6, PAPPA, PASK, PDIA5, PEAK1, PHF1, PKIB, PLEKHA2, POM121, POM121C, POT1, PPARA, PREB, PRIMA1, PRIMPOL, PRPF38A, PRTFDC1, PXMP2, QDPR, RAB15, RAD51D,
RAP2C, RCCD1, RDM1, RHNO1, RHOBTB3, RIBC2, RITA1, RMDN1, RNASEH2B, RNF167, RP11-568K15.1, RP11-835E18.4, RTN4IP1, RWDD2B, SAMD8, SCAMP5, SERINC5, SGMS2, SIRAL2, SIVA1, SLC16A7, SLC22A16, SLC22A3, SLC35B4, SLC51A,
SLC9A2, SLFN13, SMC1A, SP9, SPC24, SPRY3, SRBD1, SRR, SSBP4, STAT1, STEAP2, TAF9B, TAS2R5, TASOR, TATDN2, TEDC2, TENT2, TEX15, TFAP2A, TMEM179, TMEM181, TMEM182, TMEM268, TMEM98, TOE1,
TOLLIP, TONSL, TOR1AIP2, TRPV3, TSSK5P, TTC3P1, TTLL11, ULK2, ULK3, USE1, USP18, UXS1, WASF3, WDR37, XK, ZBTB7B, ZDHHC11, ZNF25, ZNF28, ZNF37BP, ZNF443, ZNF544, ZNF611, ZNF799, ZNF846

Gene set: Editing Impacts Abundance Immune GSE147487 1
Study: GSE147487
